Organism: Homo sapiens
Source: Enrichr library LINCS L1000 Chem Pert
Set type: genes differentially expressed after treatment with a drug or compound
Resource: https://clue.io/

Up-regulated or higher (65):
ADAMTSL3, AGRN, AKAP13, AKR1C3, ALDOB, ARHGEF7, ARL3, ASPN, ATP5PO, ATP6V0C, ATXN7L1, AURKA, BABAM2, BLNK, BLOC1S1, BTC, BZW2, C5, CASP6, CCDC144A, CCDC93, CCL5, CD164, CDK10, CEACAM1,
CELF2, CENPN, CLCA2, COG7, CRB1, CREBBP, CREBZF, CROCC, CYB5B, DLK2, DPF2, ECEL1, EIF1AX, FCER1G, FOXO3, GNAQ, GNRHR, GPATCH8, GRWD1, GTF2E1, GYG2, HADHB, HESX1, HIF1A, KXD1,
MACF1, MAPKAPK2, NISCH, NOP16, NR0B1, NR0B2, PLS1, PPP2R5A, PSMB10, SLC35F2, SNX6, ST6GALNAC2, SYNE2, TMCO1, TRAK2

Down-regulated or lower (102):
- ACTG1 (actin gamma 1)
- ADIPOR2 (adiponectin receptor 2)
- ALDH1A2 (aldehyde dehydrogenase 1 family member A2)
- ALDH3A1 (aldehyde dehydrogenase 3 family member A1)
- ALDH3A2 (aldehyde dehydrogenase 3 family member A2)
- ANKRA2 (ankyrin repeat family A member 2)
- API5 (apoptosis inhibitor 5)
- APMAP (adipocyte plasma membrane associated protein)
- ASAP2 (ArfGAP with SH3 domain, ankyrin repeat and PH domain 2)
- ASAP3 (ArfGAP with SH3 domain, ankyrin repeat and PH domain 3)
- ATF1 (activating transcription factor 1)
- BNIP3 (BCL2 interacting protein 3)
- BTD (biotinidase)
- CAD (carbamoyl-phosphate synthetase 2, aspartate transcarbamylase, and dihydroorotase)
- CALU (calumenin)
- CASP1 (caspase 1)
- CBFA2T2 (CBFA2/RUNX1 partner transcriptional co-repressor 2)
- CCNE2 (cyclin E2)
- CDC14B (cell division cycle 14B)
- CHRNG (cholinergic receptor nicotinic gamma subunit)
- CMAS (cytidine monophosphate N-acetylneuraminic acid synthetase)
- COCH (cochlin)
- COPZ1 (coat protein complex I subunit zeta 1)
- COQ6 (coenzyme Q6, monooxygenase)
- COX7B (cytochrome c oxidase subunit 7B)
- CUL9 (cullin 9)
- CYLC1 (cylicin 1)
- DPT (dermatopontin)
- DTX2 (deltex E3 ubiquitin ligase 2)
- ENPP1 (ectonucleotide pyrophosphatase/phosphodiesterase 1)
- FFAR2 (free fatty acid receptor 2)
- GJB3 (gap junction protein beta 3)
- HNRNPH3 (heterogeneous nuclear ribonucleoprotein H3)
- HSPG2 (heparan sulfate proteoglycan 2)
- HTR2C (5-hydroxytryptamine receptor 2C)
- HTR3A (5-hydroxytryptamine receptor 3A)
- HTR5A (5-hydroxytryptamine receptor 5A)
- IBTK (inhibitor of Bruton tyrosine kinase)
- IDH1 (isocitrate dehydrogenase (NADP(+)) 1)
- IFNA14 (interferon alpha 14)
- IFNGR1 (interferon gamma receptor 1)
- IFNW1 (interferon omega 1)
- IGFBP2 (insulin like growth factor binding protein 2)
- IL12A (interleukin 12A)
- IL1R1 (interleukin 1 receptor type 1)
- IMPDH1 (inosine monophosphate dehydrogenase 1)
- INPP5D (inositol polyphosphate-5-phosphatase D)
- KCNF1 (potassium voltage-gated channel modifier subfamily F member 1)
- KDM4A (lysine demethylase 4A)
- KIFC3 (kinesin family member C3)
- KLHL20 (kelch like family member 20)
- KRT15 (keratin 15)
- KRT16 (keratin 16)
- LEPROTL1 (leptin receptor overlapping transcript like 1)
- LMO4 (LIM domain only 4)
- LSM14A (LSM14A mRNA processing body assembly factor)
- MVB12B (multivesicular body subunit 12B)
- MYO10 (myosin X)
- NOX1 (NADPH oxidase 1)
- NOX4 (NADPH oxidase 4)
- NPAS2 (neuronal PAS domain protein 2)
- NPEPL1 (aminopeptidase like 1)
- NPM1 (nucleophosmin 1)
- NPM3 (nucleophosmin/nucleoplasmin 3)
- NR3C1 (nuclear receptor subfamily 3 group C member 1)
- NR4A3 (nuclear receptor subfamily 4 group A member 3)
- NRG1 (neuregulin 1)
- PCBD1 (pterin-4 alpha-carbinolamine dehydratase 1)
- PDIA6 (protein disulfide isomerase family A member 6)
- PEA15 (proliferation and apoptosis adaptor protein 15)
- PKLR (pyruvate kinase L/R)
- POU3F2 (POU class 3 homeobox 2)
- PRAMEF11 (PRAME family member 11)
- PRAMEF12 (PRAME family member 12)
- PRDM5 (PR/SET domain 5)
- PRDM9 (PR/SET domain 9)
- PRKCI (protein kinase C iota)
- PTPN2 (protein tyrosine phosphatase non-receptor type 2)
- RADX (RPA1 related single stranded DNA binding protein, X-linked)
- RBM34 (RNA binding motif protein 34)
- REEP4 (receptor accessory protein 4)
- RPA1 (replication protein A1)
- RREB1 (ras responsive element binding protein 1)
- RTN3 (reticulon 3)
- SMC3 (structural maintenance of chromosomes 3)
- TAF1D (TATA-box binding protein associated factor, RNA polymerase I subunit D)
- TAF6 (TATA-box binding protein associated factor 6)
- TAX1BP1 (Tax1 binding protein 1)
- TBX10 (T-box transcription factor 10)
- TCFL5 (transcription factor like 5)
- TEAD3 (TEA domain transcription factor 3)
- TPSB2 (tryptase beta 2)
- ZCCHC24 (zinc finger CCHC-type containing 24)
- ZFAND5 (zinc finger AN1-type containing 5)
- ZNF783 (zinc finger protein 783)
- ZNF787 (zinc finger protein 787)
- ZNF79 (zinc finger protein 79)
- ZNHIT2 (zinc finger HIT-type containing 2)
- ZNHIT3 (zinc finger HIT-type containing 3)
- ZNHIT6 (zinc finger HIT-type containing 6)
- ZRSR2 (zinc finger CCCH-type, RNA binding motif and serine/arginine rich 2)
- ZSCAN12 (zinc finger and SCAN domain containing 12)

Gene set: CPC013 VCAP 24H-BRD-K96433222-10.0
